# Cell-essential genes and growth restrictive genes in T-47D, E2 (17β-estradiol) 10.0 nM

Organism: Homo sapiens
Source: BioGRID ORCS
Library: GECKO v2 (CRISPRn, knockout, Cas9)
Format: Pool, positive and negative selection
Genes scored: 18567
Analysis: MaGeCK
Hit criterion: Score.2 (p-Value) < 0.05
Study: Xiao T (2018), PMID 29987050

The authors screened breast cancer cell lines in the presence and absence of estrogen to look for genes whose loss could confer growth in the absence of estrogen and genes whose loss affects cell viability.

Hits (1036):
MARS2, CAD, GATA3, VCP, CHORDC1, RPL3, SEH1L, RPS10-NUDT3, TP53RK, ISCA2, BIRC5, HSPE1, WASHC1, TUFM, DLD, NDUFB10, BUD31, CRCP, KDM6A, NDUFV2, NUP54, PRPF19, GRHL2, SNRPD1, POLR2I,
RBX1, SF1, RRP9, SNRNP27, CCNA2, ATP6AP1, RPL11, TRPS1, GAPDH, SART3, SMU1, BRF1, RPL37A, IARS2, VPS28, RPP38, ESR1, MED14, PYURF, SARS2, EIF6, SMARCD1, SF3B4, POP5, ZNHIT2,
GOLGA6L10, ARGLU1, CTAGE15, PCNA, TRAPPC2, RARS2, WDR74, NUP58, AFG2A, UBE2M, SMNDC1, SASS6, OSGEP, SKA3, CAPZB, CCT4, TPX2, SNAPC2, RACK1, NDOR1, COQ2, UBL5, MAT2A, TXN, NCAPG,
ATP5F1A, SFPQ, RPS28, MFN2, ASH2L, TLCD1, UTP15, WDR82, NDUFA6, FAM157A, PPIAL4F, SLC3A2, CABIN1, NRF1, CPSF4, TOP2A, CENPW, GMPPB, UBE2C, RPL15, CDC25B, GOLGA6L4, HAUS5, RPLP2, ATP6V0C,
MRPL57, UQCR10, MCM7, SRSF3, NDUFAF3, LIPT1, GINS3, RPS19, RBM39, AK6, GTF3C4, RPL13A, RPL23A, TOMM40, SUMO2, GRSF1, EIF2B4, MTOR, SMC1A, DUT, LSM11, NUDT21, CDC16, PSMA6, YBX1,
WASF2, RNF20, TBCA, RBM17, FOXA1, EIF1AX, ARMC7, ZRSR2, SKA2, RPN2, NIP7, BAP1, CTDP1, PNKP, RPL12, MRPS21, PET117, IRX5, NAE1, PGM3, PLK1, HYOU1, CDC20, NARS2, EEF2,
KDM3B, PTRH1, HNRNPU, PSMB5, SRSF2, SYMPK, PITX1-AS1, RPL28, LONP1, NDUFA2, PHF12, NOP16, NSF, EIF2B2, STX4, CIAO1, TIMMDC1, UFD1, USO1, CARS2, TFAP2C, ABCB7, DHX15, GFER, POLR2D,
RPS18, SPDEF, PPP1R8, TBCC, SMCHD1, CFAP298, TRNAU1AP, TAF1B, COA7, NAA50, CDC7, PDCD2, DPY30, HJURP, RPL13, EIF3D, VMA12, PPP1R15B, MRPL23, SNRPA1, GTPBP4, SMARCB1, LRRC8A, PPAT, CDC45,
MTRNR2L1, THAP11, PRPF38B, PSMC1, SOD2, TSR1, POLR2M, PI4K2A, ATXN1L, DDRGK1, RABGGTB, SF3B1, ILRUN, AHCY, IMP4, AKT1, PSMD12, TAF1, YME1L1, RNF103-CHMP3, DHX38, H4C15, TIMM23, HNRNPF, FARSB,
LSM7, RNPS1, YKT6, SUPV3L1, ABT1, ANAPC4, LINC03124, FAM157B, PPP4C, ELOB, CIAO2B, SAMD4A, PCF11, MED30, RPL17, MED8, KPNB1, NDUFS8, RPS15, YARS2, FKBPL, TMX2, TFAM, POLR3H, SNUPN,
NDUFC2, ELP5, RPF1, UFM1, MRPS14, IST1, DCPS, TAF5L, NPY4R, UQCRQ, AAMP, FEM1B, MRPL27, COPE, MRPL53, RPS14, TMEM94, SF3B5, NUP93, COG4, DAP3, SRSF7, ATP5PO, TCP1, NSMCE1,
SEC61A1, REXO1L1P, RPS9, TONSL, NLE1, CDK8, HSD17B10, MCM4, KDM5C, EARS2, SLC25A26, RFC5, HEATR1, RRP36, FARSA, AURKA, MYC, REV3L, GNB1L, MRPS12, MICOS10, RPL34, EIF3B, MED1, SUPT6H,
HSCB, DARS2, INSM2, RPS15A, POLR2L, GNG5, NFYB, MRPL36, NUTM2A, TOMM22, COPA, C6orf136, ARL8A, PTP4A1, H2AC13, GINS2, POLR3B, H3C14, TRIR, HMGB1, NAA38, PAK1IP1, CCNB1, SNRNP35, CCT2,
DDX20, MRPL4, CWC27, H2BC21, LARS2, TEKT2, PPP2CA, 10896, MECR, RPL8, TAF13, ATP6V0D1, HMBS, PSMB3, NDUFB9, DMAP1, OIP5, CHKA, RSL24D1, SEPSECS, NAMPT, PES1, PDCD11, COA5, SCAP,
URGCP-MRPS24, DGCR8, NOP10, FABP5, SRGAP3, CHMP2A, GEMIN5, WDR75, FERMT2, EMC6, UBE2G2, PARS2, RPL36, SRM, RRM2, NDUFB8, MED22, DCAF13, CENATAC, CYP4F2, SPC24, TIMM50, NDUFA1, RANGAP1, H3-3A,
RNF113A, RPL18, TRMT112, RPL21, HAUS4, SHLD2, NAA30, ATP5PB, EFTUD2, RBM14-RBM4, MRPS22, RMP24, RPS5, FBL, VMA21, POLA1, PPP1R10, KTI12, POLR1B, RPS26, PSTK, SHQ1, RMP64, RPL41, SMC6,
SCD, RPS21, MTFMT, RIF1, COX7C, PHB2, MDM2, NCAPG2, DDX42, KDSR, DHX33, DPP3, CNIH2, SCAF4, PPP1CB, UTP14A, SBDS, ACTR6, TUBGCP6, RPAIN, GUK1, ST20, PSMA7, TNPO2, MRPL3,
NCAPD3, GAN, SPATS1, KLHDC3, SPOUT1, SHC1, TEN1, MTRNR2L7, THOC2, B3GALNT2, HMGCS1, TSPAN8, MCM5, ZFPL1, ZSWIM8, SAG, E4F1, TUBGCP4, GINS1, COX5B, RFK, TOP1MT, CHD4, RUSC1, KAT7,
STIL, FECH, KCNS1, PUF60, ZNF492, RBBP6, DARS1, NARS1, UQCRC1, EED, BHLHE41, COX5A, RPS4X, PSMG4, KCNC2, SLC7A6, TFRC, RPL23, ALG11, SLC29A4, RFX5, GUCA1B, TNPO3, UPF1, THBS3,
TRAPPC8, NOL12, COQ4, SLC25A19, TUBGCP3, KMT2B, TAFAZZIN, NOL6, PRR34, NFYA, VMA22, IGSF3, RAD21, MED13L, SUPT20H, HINFP, LSM4, HOGA1, THAP1, DHPS, RPL10, MAP7D1, WDR25, MAD2L1, CENPM,
TRAPPC1, PSMC2, OR52A1, CNOT1, SRSF10, POLE2, DPPA3, TSEN54, MRPL22, RPA2, DHX9, TWNK, PFN1, PRSS21, ZMIZ1, MRPL39, NRDC, MRPL18, ELP6, GGTLC2, MRPL34, TARDBP, LCE1A, PPP1R12A, CNOT3,
IRF2BP2, FAM156A, AGPAT2, DBR1, AEBP2, EIF3I, IDH1, EEF1A2, DCAF10, POLR2E, OGA, PHPT1, MTPAP, UMPS, ALG14, FOXRED1, HOXC5, NDUFA13, VPS72, CMTR1, VPS29, H2AC14, MRPL21, MRPL48, TMEM183BP,
U2AF2, SPDL1, RAB25, MED28, NUS1, ELP3, PFDN2, DIMT1, RPS6KA4, TRAPPC4, TSEN2, DDX60, EIF2S3, UTP18, OR11A1, GPN1, PPP1CA, TMEM229B, LSM2, GET4, TGM4, VTA1, RPL18A, ARFRP1, SETD1A,
DOT1L, DCLRE1C, USPL1, POLR3C, CFAP410, TGFB2, RPL19, RAN, CMA1, PTPN23, GLTP, PSMD8, RPTOR, CCDC28A-AS1, UXT, GOSR2, DPH2, PRPF3, KAT8, CENPE, DNAI3, CTCF, EIF1, ABCA8, PIK3C3,
ERBB2, PABPN1, ZNF595, RBBP4, BCLAF1, MBTPS1, CORO7, CENPC, KAT6A, COL5A1, GXYLT1, ZMYND11, PEX19, ANKRD30A, RRP15, MBD3, CPSF6, NHP2, SFR1, SCN4B, PDLIM7, MOB4, KIF23, ZRANB1, BAAT,
EIF2AK2, CSTF3, PROX2, HECTD1, MTM1, AIRIM, MRPL9, TLL2, HTRA2, SRRM1, ZNF415, ATP6V1H, SUDS3, SNX21, SACM1L, CS, RND1, VHL, CDCA8, GAS2, PACSIN3, CMPK1, TNFRSF10D, GNA15, PAM16,
RPS27, TEDC1, ACO2, NDUFAF8, TAF2, WDR89, MED19, EVPL, MRPL12, WDR91, RAG1, TYROBP, PDHA1, TIMP4, BLVRA, TNFSF12, ADAMTS3, DGKA, RMI2, CSTA, LEP, REEP2, PRKN, CABP1, FAM184B,
OASL, CH25H, AKT3, ARMCX1, MYCL, DHRS4L1, EML3, PALLD, ZDHHC17, TOB1, TSLP, MFAP3, SPATA31A7, MBD3L2, TMEM205, SLC25A14, HDHD5, NBEAL1, GABRR1, SLC7A7, FAM86C1P, PDGFC, CCNE1, AGXT2, RNF8,
CHST15, PITHD1, ARMCX5, TCHH, FGF4, OR2AG1, UNC5A, WBP1L, PSD3, FGF16, DDX53, TCEAL6, LRP1B, HERC6, ZNF418, HHIP, MAP4K2, SCN2A, ZNF549, LRFN5, ODC1, DSEL, COL4A4, NCOA5, BRWD3,
TCEAL1, CCL22, RGS21, SP140, ORC4, DZIP3, PARP6, ODAM, DPP9, GAB4, COL4A5, NIPA1, ARSB, TAOK1, RAB9A, CYRIA, NKX3-1, TXNDC8, ITGA7, DNAAF19, GJA1, CALM2, CRYBA1, MOCS2, CAPN12,
UBXN2A, NIN, MORC2, GRIK3, ASAP3, HMGN5, LINC01600, H2AZ1, XKR6, UBE2NL, AOPEP, RAB3IL1, FMN1, GPR68, OR3A1, H2BC15, STK17A, FRMD6, PTH2R, SPAG9, ACBD7, GCM2, LSP1, FOXE1, BCHE,
SPATA32, SCLY, HMBOX1, CD93, MZT2B, TMEM178B, FCGRT, RND3, DOHH, ZNF365, OR52N4, CDKAL1, IQSEC2, KRTAP5-1, AJUBA, TAS2R14, SUMO4, KLK13, PDYN, GPALPP1, PHF2, CCDC169-SOHLH2, HLA-DQB1, FLJ45513, ZNF671,
ADGRG5, SPINT1, VKORC1L1, FRYL, IL13, OR4K1, SHB, NPHP3, VEGFA, SERTAD2, FAM47B, USP17L2, RPS6KB1, TEX13C, TCEAL8, KCNB1, CCDC32, SCML1, TEX9, SESN2, TGFA, ZNF543, HMMR, RXRB, COX6A2,
PGBD3, E2F5, NOTCH3, GCC2, OR5B2, EVI2B, ARPP19, SCAF11, KRTAP3-2, KIF21A, HIP1, DMTN, ZYG11A, SNHG32, CD7, KRTAP4-3, RXRA, SPART, MEIS1, ARL13B, ALMS1, CLVS2, PANX2, OBSL1, BBX,
LY86, TUB, ARGFX, NME8, SETD1B, PDS5A, LATS1, TMEM92, IRAK1BP1, PCSK6, ZNF586, SERPINE1, ZNF493, MFSD8, CERS5, TCF7, RBL2, GRIK5, PRODH, DCK, TDG, GJA4, PRPS2, CLDN2, LACRT,
SLC13A5, SEC24A, ATP5F1C, IFNA14, AP1S1, COX19, UGT2B17, KLHL13, PCLAF, RARA, ITGA2, ERV3-1, LRRC37B, ZNF490, RGS16, SGIP1, GRIA2, SKI, MPPE1, PPIL6, VANGL1, OR14A16, SLC44A2, THBS4, TSPAN7,
OSBPL9, COPG1, MXD1, POGLUT1, COQ10A, DPP9-AS1, SMIM48, ISLR, SCN1A, TAS1R3, CAMKMT, PHOX2B, PLEKHH3, DYNLT4, ABHD6, KCNAB3, PTMA, OR56A1, HIRIP3, COL24A1, MAP2K2, ROPN1, PPP4R1, NEU2, RAI14,
WDR45, BOLL, CHPT1, CNTF, TMEM196, RDH11, TIAM1, QDPR, OR5B17, GPD2, ST6GALNAC6, ST6GALNAC5, GPR82, GORAB, TRPC5, OR8J1, GSDMB, MS4A6A, USP9Y, CASP8, GPR137C, KRTAP21-1, NCOA1, CCDC82, HIGD1A,
EPB41, SMARCA5, CRTAC1, STEAP1B, TOP6BL, HOMER3, HCLS1, POMP, TNRC6A, ANK1, UQCR11, TENT5D, ZNF282, MAGEC2, SLC6A6, CNKSR1, OR52E4, MRE11, PAXBP1, SEMG2, SSX7, CDK13, SLC25A13, SAMSN1, MAPK8IP3,
CFAP184, DDIAS, LINC03122, CHD9, PRM1, SPATA31A6, TMEM268, CTNNAL1, DUXA, AP1G2, OR52E8, UQCC5, TRMT9B, E2F4, TSC2, CDK11A, HLA-DRB5, SPOCK2, PEPD, MYOM3, ROBO4, CD8A, APOL5, KCNK7, PZP,
PTPN1, TRIM60, PTPN12, PIGA, HTR2C, STX17, ANAPC16, GSX1, GSTCD, CLDN15, FOXR2, KIR3DL1, AMOTL2, NAPB, SAMD1, SPDYE4, CLSTN3, CHD7, PTMS, FTHL18P, OR5D16, ATP5F1E, NLN, SLC35G5, FRMD5,
CHST14, WDSUB1, CBFB, ZNF22, CDRT15, ZNF552, RP1L1, TSC1, DEPDC5, NF2, CSK

Cells: T-47D (Breast Cancer Cell Line)
Setup: Ligand Exposure, 4 Weeks, E2 (17β-estradiol) 10.0 nM
Phenotype: cell proliferation
